Gene set: Hexamethylenebisacetamide
Species: Homo sapiens
Database: Enrichr library LINCS L1000 Chem Pert Consensus Sigs
Set type: genes differentially expressed after treatment with a drug or compound
Resource: https://maayanlab.cloud/sigcom-lincs/#/Download

Up-regulated or higher (249):
ABCA5, ACAA2, ADAM12, ADAMTS1, AKAP7, ALDH1A3, ALG5, APOLD1, AQP3, ARHGAP26, ARPC5, ASS1, ATAD2, ATP6V1D, B4GALT6, BAALC, BST2, CACYBP, CASP2, CAV1, CCL4, CD300A, CD320, CDC7, CHI3L1,
CHN1, CKLF, CLEC11A, CLGN, COL11A1, COL1A2, COL3A1, COL5A2, COL6A1, COL6A2, COL6A3, CPA2, CRCT1, CRIPT, CRNN, CSRP2, CTSK, CXCL1, CXCL5, CXCL6, CXCL8, CYP1A2, CYP1B1, CYP26B1, DBR1,
DCUN1D4, DDX60, DEFB1, DEFB4A, DEPP1, DNAJB4, DOK5, DTL, EGR2, ENOPH1, EVI2A, FABP5, FCGR3B, FEZ2, FKBP11, FPGS, G0S2, GAS1, GBP1, GBP2, GEM, GINS1, GOLGA8H, GOLT1B, GPM6B,
GPRC5A, GRWD1, GTPBP3, GUCY1B1, HAT1, HELLS, HERC5, HILPDA, HLX, HNRNPL, HOPX, HSPH1, ID4, IFI27, IFI44, IFI44L, IFI6, IFIT1, IFITM1, IFT25, IL17RB, IL18RAP, IL1RAP, IPO5, ISG15,
ISYNA1, JMJD6, JPT1, KIF20A, KLK10, KLK11, KLK13, KLK6, KLK7, KRT10, KRT23, LAGE3, LCN2, LEPR, LOXL2, LSM4, LUM, LY6E, LYPD1, MAGEA1, MAGEA12, MAGEA3, MAGEA6, MAPT, MBOAT7,
MCM5, MCM6, MCOLN1, MCUR1, MDFIC, MDK, MEFV, MEIS1, MMD, MME, MMP16, MMP3, MUC16, MXRA8, MYL12A, NAMPT, NCAM2, NCKAP1, NEFH, NKX2-2, NMB, NMI, NPY, NUP85, NUTF2,
OPHN1, ORC6, P4HA1, PCK1, PCLAF, PCNA, PCOLCE, PDGFRA, PENK, PGAM1, PI3, PIMREG, PKIA, PLCB1, PLCXD1, PLEKHJ1, PLK1, PLK2, PLOD2, PLSCR4, PLTP, POLE2, PPAT, PPIF, PPP1R3C,
PRDX4, PRRX1, PTX3, RAB13, RAD51AP1, RBP1, RECQL, REG1A, REG1B, REG3A, RELN, REX1BD, RGL1, RGS1, RGS4, RRM2, S100A7, S100A8, S100A9, SACS, SAMSN1, SCD5, SCML2, SCYL3, SELENOF,
SEPHS1, SERPINB3, SERPINB4, SHCBP1, SLC12A2, SLC16A5, SLC1A1, SLC2A3, SLC35G2, SLC39A14, SLC4A4, SLC5A6, SLN, SLPI, SPRR3, SRGN, STARD13, STEAP1, TBC1D31, TCTN2, TEX30, TFRC, TGM3, TIPIN, TM4SF1,
TMEM100, TMEM158, TMEM45A, TMEM97, TMOD1, TMX4, TRPS1, TUSC3, TVP23B, TWIST1, UBQLN2, UBR7, UPK3B, UQCR11, VCAM1, VPS28, VPS35, XCL1, ZIC1, ZNF226, ZNF239, ZNF32, ZNF528, ZNF552

Down-regulated or lower (244):
MRPL16, CEACAM5, HLA-DQB1, PRMT1, CDH1, E2F2, CST3, NFATC3, AXL, AQP1, CA2, CYP4B1, GYPC, TUBB2A, KIAA0319L, MFAP5, TFF1, BTG2, FADS3, DDIT4, ACTN1, FBLN5, CCN2, MYLK, HLA-DRA,
TSC22D1, PNKP, SCGB1A1, HMG20B, PLEKHF2, RIPK4, TSPAN31, AZGP1, LRP5, THOC2, LSS, ESYT1, DRAM1, CD151, S100A10, ZKSCAN1, SPRED2, FOXO3, MTMR14, ARL4A, CRK, LDLRAD4, LCK, MYH11, DNAJB2,
PDIA3, HPN, IFT57, AHNAK2, GALNT7, AKR1C2, NR1H2, HPGD, ESRP1, RNASE1, FN1, TM9SF3, PRTN3, PYCR1, IDO1, GSTA1, GREB1, TRAF3IP2, PPP3CA, LRRC31, SPTBN1, CEACAM6, FLNA, AOC3, CXCL10,
KANK1, AEBP1, ADARB1, PSAP, TXNDC9, TACSTD2, RETREG1, CASP3, TGFBR2, PEG3, SLC39A8, DHCR7, YBX3, CSTA, PAWR, GPNMB, ZNF91, ACOX2, WFDC1, TPD52, SMARCA1, RNF10, CLDN3, COL4A5, CPA3,
LEF1, OXA1L, UBE2G2, MGAT4B, KAT8, ITGB7, ILK, MGLL, EPHX2, RBMX, BTBD3, SLC15A2, CADM1, SLC27A2, MAOA, TFCP2L1, MTUS1, EXPH5, VAT1, PSMC3, PLPP3, QRSL1, GCLC, CD1D, LPP,
NDNF, ADAM28, SFTPB, TPD52L1, HBD, THEMIS2, EPS8, FBN2, AGR2, PON3, METAP2, WDR13, SLC7A7, CELSR1, ITPKB, PUF60, LTA4H, PUM1, VPS51, ERMP1, PCYOX1, SOWAHC, TPSB2, MSMB, PSMA1,
MAOB, CELF1, KCNMB1, KLF9, HBB, MITF, IFRD2, CTSH, SULT1A1, SFRP4, NUPR1, TLR4, RFX5, RAB11FIP2, PRSS8, PTGIS, RAP1GAP2, QPCT, RAD23B, NOSIP, PEG10, SBF1, TLK2, MID1, CUX1,
RASA4, SPINT2, AKR1C3, ALDH1A1, DIXDC1, DNAJA3, TPSAB1, ITGA6, ACAT2, BTG1, PIK3IP1, MET, PELI1, ABLIM1, PPP2CB, CXCL9, MAD1L1, PPM1H, LTBP2, PLA2G7, MED13L, UNC13B, ANG, ALCAM, EIF2D,
TLE4, IGFBP2, AKR1C1, LTBR, APOL3, NAV2, EMX2, ADH5, FKBP5, ITGA8, AGBL5, SERPINB5, COL4A6, DPYSL3, CD27, SOCS1, OSBPL10, SCNN1A, TXNIP, EZR, FBXL7, SYT1, ATP5F1B, CIAO3, JAG1,
GPR18, SORL1, PDGFC, PHACTR2, IL18, AHNAK, KLF6, BIK, PDCD4, KCNN4, CRYBG1, STARD7, MAP7, ST3GAL5, DCLK1, GANAB, ZNF12, PLXNC1, HPRT1
